CRCGN009_HEPG2_24H:A16
Homo sapiens, Harmonizome dataset Carcinogenome Chemical Perturbation Carcinogenicity Signatures

o-aminoazotoluene 5.0 um perturbation at 24 h in HEPG2 (Carcinogenome)

Set type: small molecule perturbation
Association: gene-small molecule perturbation associations by differential expression of gene following small molecule perturbation
Measurement: gene expression by L1000 assay

Increased expression (174):
CDPF1, RPS6KA1, INPP1, BLCAP, ABHD4, ABCC5, INPP4B, MICALL1, DDB2, KIFBP, CEMIP2, MYLK, CPSF4, MTHFD2, TIMP2, FOSL1, MLLT11, ANKRD10, DNAJB2, MAP7, GPC1, CCDC92, LRP10, KEAP1, CASC3,
KDM5A, TXNRD1, TEX10, LCN2, MAPKAPK5, CNPY3, RPP38, BAX, PLOD3, RAB11FIP1, ABL1, E2F2, CCNF, DUSP14, XPC, TUBB6, PCK2, RAP1GAP, MAP7D1, TERF2IP, SESN1, PROSER1, PPIE, PRKCD, PLK3,
MOK, VAT1, CLPX, CARMIL1, PRAF2, EIF4EBP1, GADD45A, PPARG, PHLDA3, TIGAR, ST3GAL5, RALGDS, RPL39L, ADGRG1, LPAR2, ZMYM2, SKIC2, RBM15B, UBE2A, ABCB6, DUSP6, TOR1A, TRAM2, ADNP, NISCH,
GSTZ1, ZNF282, HERC6, BACE2, ADRB2, ZMAT3, TRIAP1, ADGRE5, RFNG, GATA3, TICAM1, STXBP1, DHX29, SRC, PHKA1, KHDC4, CCP110, IL4R, LSR, HDGFL3, CRKL, NUP58, SLC29A3, GABARAPL1, ATG9A,
UBE3C, LSG1, CDR2L, ACTA2, CCDC86, LRRC41, GNAI1, ZFP36, TRIM32, FNBP4, SLC75A1, THSD1, ZNF79, ARAP3, PRRC2B, SMAD3, CLIP4, STOM, GAPVD1, YTHDF1, SETD1A, PIK3R3, IGFBP3, ZDHHC11B, FOXJ3,
ABCC1, TIAM1, AKR1B1, TSC22D3, ULK1, ATF3, UBQLN2, ATP6AP1, BAG3, KLHL21, DFFA, HDAC7, OAS3, PTPN6, APOBEC3C, DGKD, DOLK, STX1A, CCL2, TSC1, TRAPPC14, SPTAN1, ZNF536, CPT1B, GIPC1,
DDIT4, LOC122526780, FRS2, TBC1D10C, FPGS, POLD4, FXYD5, GPATCH8, PROCR, BRD1, ATG2A, NCOA6, LRPAP1, DNM1L, SLC22A5, DOHH, SRPX, NUDT9, SQOR, PMAIP1, FASN, ASCC3, CPEB1, PTPN13

Decreased expression (291):
ISOC1, PLEKHJ1, LOC124907782, ALDOC, PECR, FGFR4, HMGCR, HERPUD1, HMGCS1, TCTN1, SOAT2, FDFT1, TLR4, POLE2, HAT1, RSU1, ZW10, CDC20, MSRA, HYOU1, MYL9, MNAT1, ANO10, NUCB2, PCCB,
ITFG1, PSRC1, DERA, COG2, PGM1, PKIG, PROS1, AMDHD2, A1CF, ACAA1, PSMG1, CCNB1, HIBCH, RPIA, PCBD1, BLMH, SULT2A1, HPR, APOC3, SLC2A2, PPP2R3C, VPS28, PLG, RFC2, HADH,
PEG10, CFHR2, LBR, PHKB, NIPSNAP1, BNIP3, PAFAH1B3, ICAM3, SERPINC1, DHRS7, ADH6, IDH1, PLS1, AURKB, CRELD2, SLC30A10, EPB41L2, STUB1, FABP1, CPB2, PLK1, PSME2, KDELR2, MBL2, HPX,
HMGA2, PAH, APOM, LIPC, SERPINA10, AMBP, SDF2L1, C8G, ECEL1, VTN, TARBP1, AKR1C4, SLC17A2, ASGR1, ITIH2, UPB1, HPCA, NGRN, TTPA, GIPC2, ITIH1, FCHSD2, ANXA7, NR1H4, ANO3,
DENND2D, CCNA2, TIMM22, APOA1, APCS, FOS, SERPIND1, ARID5B, C5, G3BP1, ELP4, AHSG, PKLR, AMT, MVD, ACSM2A, MSMO1, PGAM4, ITGAE, F13B, HEBP1, MRPL12, GALK1, APOH, STMN1,
ABCG5, CRIPTO3, FAM117A, TRAPPC3, HACD3, NSDHL, MSH6, FBF1, APOA2, MAP3K4, ITIH3, MAT1A, ECH1, MYRIP, NR1I3, NOD2, STAP2, ATP6V0B, ORM2, FGA, G6PC1, MANF, UGT2A3, ROBO1, ENO1,
SDHB, RRAGB, SAA4, ATRNL1, CFHR5, NFKBIA, ALPL, SERP1, MAGOHB, ADI1, KHK, PAICS, MPC1, PAPSS2, SLC6A1, GTF2A2, LIME1, RPS5, HS2ST1, ANG, UGT2B28, PID1, TKFC, GLYAT, TIMM9,
TXNDC5, SLC25A14, CYP7A1, GPC5, MRPL23, CPNE2, SEH1L, SCAMP5, APOB, OCEL1, MTTP, ALDH1L1, ABCB11, TM9SF3, GPR88, AKR7A2, ACADSB, TMEM176A, DPYS, ASGR2, RUNDC3B, PDZD2, ETAA1, SATB1, KIF14,
F9, CNN3, INHA, ADH1A, SERPINA1, SLC37A4, BRINP2, CSK, ZDHHC6, CYP51A1, CFHR3, DUT, MSH2, B4GAT1, ALDH8A1, GOLPH3L, CSF2RB, PXMP2, HDAC2, CCL15, IDI1, ANGPTL3, CZIB, CA5A, EMC9,
TTC27, SLC25A13, TTF2, PRDM12, GPR6, C8A, ITGB3BP, CRYZ, TBX10, RGS7, TTC1, KNG1, ZMAT5, MCTP1, GC, UGT2B4, XYLB, FMO5, UBE2L6, NOL11, HSPE1, HAAO, EHHADH, GALK2, PARP1,
RNF130, PIH1D1, BABAM1, RAB4B, ANKRD46, CDK4, FRMPD1, TCEAL4, CCDC47, MYBL2, LMBR1, TMA16, DTYMK, UGT2B10, AKR1A1, SNCAIP, INHBE, PIPOX, SLC38A4, JRKL, ACTL6A, HSPBP1, COPB2, PMVK, BCL11A,
ARSL, CGREF1, RNASE4, GPHN, COX17, RNF2, TIPRL, SUSD5, DFFB, FMO1, RPA3, PCYT2, CDK1, NUDT6, NECAB2, DECR1
